# Proglumide_NCI-H596

Organism: Homo sapiens
Source: Harmonizome dataset Tahoe Therapeutics Tahoe 100M Perturbation Atlas
Set type: drug perturbation
Association: gene-drug perturbation associations by differential expression of gene following drug perturbation
Measurement: gene expression by RNA-seq

Proglumide perturbation in NCI-H596 cell line (Tahoe Therapeutics)

Increased expression (38):
- NCOA3 (nuclear receptor coactivator 3)
- P4HA1 (prolyl 4-hydroxylase subunit alpha 1)
- GAPDH (glyceraldehyde-3-phosphate dehydrogenase)
- UBE2H (ubiquitin conjugating enzyme E2 H)
- ZMYND8 (zinc finger MYND-type containing 8)
- DSCAM (DS cell adhesion molecule)
- UGCG (UDP-glucose ceramide glucosyltransferase)
- MYO1E (myosin IE)
- ERO1A (endoplasmic reticulum oxidoreductase 1 alpha)
- NKD1 (NKD inhibitor of Wnt signaling pathway 1)
- PRKCA (protein kinase C alpha)
- SBF2 (SET binding factor 2)
- NEDD4L (NEDD4 like E3 ubiquitin protein ligase)
- RUNX1 (RUNX family transcription factor 1)
- PGK1 (phosphoglycerate kinase 1)
- PTMA (prothymosin alpha)
- RPS6 (ribosomal protein S6)
- SMAD3 (SMAD family member 3)
- DST (dystonin)
- HNRNPU (heterogeneous nuclear ribonucleoprotein U)
- RICTOR (RPTOR independent companion of MTOR complex 2)
- NAMPT (nicotinamide phosphoribosyltransferase)
- ENAH (ENAH actin regulator)
- RTN4 (reticulon 4)
- NUMB (NUMB endocytic adaptor protein)
- ZBTB20 (zinc finger and BTB domain containing 20)
- BIRC6 (baculoviral IAP repeat containing 6)
- FAF1 (Fas associated factor 1)
- RPS3 (ribosomal protein S3)
- NAP1L1 (nucleosome assembly protein 1 like 1)
- NDRG1 (N-myc downstream regulated 1)
- ANXA2 (annexin A2)
- GBE1 (1,4-alpha-glucan branching enzyme 1)
- UBR5 (ubiquitin protein ligase E3 component n-recognin 5)
- SLC2A3 (solute carrier family 2 member 3)
- CANX (calnexin)
- UBC (ubiquitin C)
- ATP1B1 (ATPase Na+/K+ transporting subunit beta 1)

Decreased expression (23):
PDE10A, CD55, EFNA5, ASPH, EXT1, PDE4D, FN1, TMSB10, PABPC1, FTL, ACTN4, IMMP2L, FNDC3B, HSPA5, HSP90AA1, HSP90B1, RPL23, TRIO, NUP58, VIM, LDHA, ELL2, RBPJ
